# icSARS CoV_36Hour_None_GSE37827

Organism: Homo sapiens
Source: Harmonizome dataset GEO Signatures of Differentially Expressed Genes for Viral Infections
Set type: virus perturbation
Association: gene-virus associations by differential expression of gene following viral infection
Measurement: gene expression by microarray

Increased expression (300):
PDPN, DCC, TJP1, TMPRSS11B, IRS2, OLFM1, LOC100506667, FBXO11, GRIA2, ZNF552, CFC1, MAGEE2, FAM30A, GABRB1, NBPF11, TMOD1, CYP3A7, TNF, ADGRE3, CCN4, EREG, PCDH15, IREB2, CLCA2, CHRM2,
REG4, TRMT44, ADGRB3, SNTG1, ADRA2B, KCNN1, H2AC15, RAET1E, BOLL, CCNL1, SEMA6D, FAM182A, GNAT1, TMEM204, FEM1B, MGC27382, LOC100291666, FRMD4B, SYNJ1, PNMA3, ADGRA3, ATXN10, POLE, EGR2, SCAMP4,
SYNRG, LRFN5, ZSCAN4, OTUD7A, TTC22, CSRNP1, SMC1B, PIEZO2, TUBAL3, MXD1, RHOXF2, CRB1, ECSCR, CYP11B2, TICAM1, SLC25A52, PPP4R4, TTTY23, HES1, CFAP144P1, MIR124-1HG, STX1B, CDKN1B, CACNA2D4, PLA2G4C,
KAT6A, RRAD, FEM1C, EGR4, PICALM, KLHL32, PER2, WSCD2, TIPARP, CATSPERT, FBXO38, TRAF1, FEZ1, NCAM1, NEFH, BBC3, ADAMTS6, SEC14L3, RASGEF1B, LNX1, GAPDHS, RUNX1T1, SPDYE3, HDAC4, HBS1L,
ERV3-2, DOCK8-AS1, ANGPT2, APCDD1L, SIGLEC1, DLG5, PPM1E, TRIM39, PTPN21, SLC25A51P1, OR6A2, SPDYE2, CNKSR3, ZNF608, REM2, FOS, COL7A1, AP1G1, TRARG1, ENTPD6, CXCR2, ABCF1, PHLDA1, KLK2, NSG2,
SOX14, GABRB3, CAMK2B, PROCA1, EGR1, IFNB1, ERVH-4, SUN5, MAP6, TXLNG, EML6, CH25H, TRIML2, AVL9, RRN3P1, SLC8A1, TRPV3, LOC643201, CLDN19, KALRN, LOC100996425, DNAH8, ZNF90, FGF18, ADM,
ST3GAL3, RBM5, SIRPB1, PPEF1, FAM171A1, LOC642620, GUSBP15, KCNJ12, ZC3H11A, ZNF823, ZIC4, DRD1, PLD4, LOXHD1, PDE4B, ERCC6, INTS6, ISM2, ZNF788P, GUSBP1, HELB, DDX3X, GUCY1A2, RAPGEF2, FAF2,
HS3ST1, EVC, SELPLG, MPIG6B, KCNE4, C3orf52, VWF, IL10RA, HAPLN1, GRIA1, ARK2C, MIR155HG, CNTN3, SEC31A, SDE2, CLSTN2, CTRL, ZNF532, SLC32A1, CDKL1, FABP7, SFPQ, NPFFR2, TYROBP, FOSL2,
SERPINA10, CCL2, CCDC174, NOS2, FAM20A, TENM4, JUNB, GAS2L2, CNGB1, DEFB118, AMPD1, HSPA8, CDH6, BTNL3, CHD8, AFF4, CREB3L3, PITPNM2, NBPF3, SRMS, TNFRSF10B, UBA2, STX11, GFRA1, SERPINA9,
CLMP, C3orf36, AHRR, RPL34-DT, SLITRK1, VAX2, SOCS1, TRIO, FEV, BHLHE40, FOXO1, SPEN, COG3, SSTR5-AS1, LMTK1, KIR2DS4, ITSN2, ZNF548, FAM120A2P, UROC1, RNF139, MB21D2, LOC541473, ARG1, NAPSB,
ZC3H7A, UNC80, HPN, TAS2R1, LOC100130916, DNMBP, PPP2R2D, SLIT1, FOSB, STX17, ATP8B4, FRG2, NAALAD2, STOML3, MYH2, PPTC7, RPS27A, LOC401317, UBE2Q2P1, FGF20, OR7E91P, CFAP74, JAKMIP2, CRY2, GFPT2,
CDH18, FSTL5, ZCCHC13, ELAVL4, NR5A2, LELP1, KCNK10, PRRG3, PRPH2, CFHR4, CREB5, BDKRB2, DRC3, SETD2, REV1, GPRC5A, PYGM, CD1A, IKZF3, CD28, VAT1L, HARBI1, FAM133CP, GLI3, SNAP91

Decreased expression (300):
NAA30, LSM6, KCNN3, LMBR1, LOC100996342, ITPRIPL1, PSIP1, KCNK6, FAM135B, ANKS1B, LOC100507521, LOC100652999, GLG1, TACC2, MAEL, SRD5A1, SYT11, GNG3, C10orf126, TSPY4, MSL3, HPS1, LOC100506674, CYLC1, WIF1,
LOH12CR2, CNNM4, TDRD12, DMRTC1, HORMAD1, LHX2, GUSB, FXYD4, LOC100133130, ATF6, AZGP1, DEMA1, CD33, LRRIQ3, KCND1, ERO1A, IFT70A, TBX5-AS1, MGP, KLHDC2, SYNM, KLK12, RDH12, CLC, BACE2,
HMGB1, COL4A5, SKA2, DNAH5, TCEAL6, KIFBP, LOC100129198, YPEL5, ITM2C, PAIP2B, FBP1, CEP68, NUP50, TAS2R46, ZNF302, RABL3, GSTM1, MOB1A, HHAT, MRRF, USP48, ALDH2, FBXL4, POGLUT2, DET1,
WIPI2, PHYHIPL, KIF13B, CREG1, NDUFA7, FAN1, TMPRSS11A, TEX29, C15orf40, PAM, NGEF, LINC02901, LRRC59, PDP1, VWC2, DSC3, SIAE, MPHOSPH6, TMEM230, GIMAP8, DUSP19, GJA3, CFHR1, SEMA5A, CC2D2A,
LGALS8, LOC286071, CD1D, PSG11, PDK3, NEIL3, RCCD1, TSPAN3, CHST3, ARHGEF18, CBLN4, SOX6, CALCA, CBR4, TOB1-AS1, CAPZA1, DAZAP2, NUDT11, CBX7, GIMAP7, COPS5, RPS8, TKTL2, GPR75, SVBP,
GABRA2, ATP1B4, SHISAL1, DISC1, RPL15, CXCL12, AKR7A2P1, INPP5K, AK2, CLDN16, MOXD1, MRPS18C, SPATA6L, CDH10, UBA3, MAN1C1, OR8G1, TLR8-AS1, RBM34, PDZD9, CXCL14, TEX26, NPHS1, PSRC1, LOC100132661,
FLJ12825, MME, FGF12, ZFYVE28, BEND6, MCC, CAPN10, LIPC, VAMP4, PIGT, TIMM21, PRR5L, HNRNPM, C16orf46, CNOT10, TRMT9B, SPATA24, PGAP4, PCDHA5, CMTM2, KNL1, PSMA2, LOC100289230, ATRN, GSTA5,
OSR1, PROS1, VTI1B, SYNE3, TMEM71, CCT5, FOXD2, THNSL1, SLC25A26, GLT8D2, INIP, IGSF5, BMPER, LYSET, CPE, SMYD2, ZDHHC16, CD37, LRRTM2, PNMA2, SLC25A27, HP1BP3, CHERP, HOMER3, BEX3,
RPL37A, SEPTIN2, SASH1, UQCR10, CYB5D2, TMEM168, CSTF2T, AHSG, DCTN5, SELE, ATP2B4, DAPL1, ST3GAL6, SULT1B1, CFAP95, RAB37, PDE11A, RAVER2, SCN3B, THOC7, ZNF790, RPF1, SLC7A1, CAMLG, GNAQ,
SYNDIG1, ZNF229, PLEKHA3, CPNE5, MYO15A, IL20, WNT4, SPATA6, GNB5, LYPD6, HLCS, TMPRSS4, BCAP29, PPA2, DMD, TBC1D24, RHD, TF, LUC7L2, MSH4, TRPC6, AIG1, PIP4K2A, XKR6, ARSD,
PTDSS2, RASIP1, SCGB2A1, COPS4, FAM117A, PEX2, C11orf52, MPP7, LOC100505784, PDIA2, C11orf86, MDM2, WNT5A, SPIC, APOC1, POPDC1-AS1, ABHD13, SAXO6, ATP8B3, PGPEP1, PRB2, FZD8, ADH5, SPATA3, MLLT3,
NLRC4, NDUFA6, CYB5R5, RNF183, MAP2K5, ENTPD3, LOC643733, SERF2, CHST2, CYP26B1, SLC26A9, RALGPS1, FGFBP3, FKBP10, TMEM229A, PDE1A, PPP1R36, TRAF3IP3, IFT70B, PCDHB4, GATA4, FIRRM, TSPYL1, LOC158402, SCN1A

Study: GSE37827
Link: http://www.ncbi.nlm.nih.gov/geo/query/acc.cgi?acc=GSE37827
